# Chloroxylenol-1915 mg/kg in Corn Oil-Rat-Liver-3d

Organism: Rattus norvegicus
Source: Enrichr library DrugMatrix
Set type: genes differentially expressed in rat or human cells and tissues after a compound
Resource: https://ntp.niehs.nih.gov/drugmatrix/

Up-regulated or higher (278):
Clec4a3, Serpina10, Erlin1, Fos, Klf6, Ccl6, Abca8a, Tgoln2, Zfp638, Hspa5, Rida, Tmem150a, Isoc2b, Chka, C1qa, Hhex, Csrp1, Agt, Glod5, Ddhd1, Srd5a1, Tmem176a, Slc22a18, Myh9, Abcb11,
Mbl1, Mtarc2, Cd74, Dnpep, Fbp1, Chpt1, Zfp36l1, Hsd17b6, Ahcy, Cpb2, Bsg, C2, Emc3, Rpsa, Pdk4, Ehhadh, Pop5, Itih4, Tars1, Ugp2, Jak3, Pfdn5, Prodh2, Serping1, SULT1C1,
Junb, Egr1, Ppa1, Lamtor2, Cope, Plg, Apoa2, Pck1, Adh1c, Tsc22d1, Vtn, Bckdhb, Stard10, Btg2, Mrps33, Vegfa, Lrp1, Orm1, Hmox1, Gdf15, Pex5, Pgrmc2, Cpeb4, Cstb, Gdi2,
Lyz2, Abcc6, Acox1, Cd302, Fam120a, Ftcd, Stat3, Mat1a, Hp, Cxcl12, Diaph1, Ndufb8, Tbca, Rpl23, Serpina3n, Ctla2a, Med21, Ndufs2, C3, Atp6v1h, Ranbp9, Mpnd, Gnmt, Baat, Popdc2,
Aox1, Cdc50a, Ier2, C5h1orf210, Cyp1a2, Fgf9, Azgp1, C4bpa, Upb1, Mst1, Selenop, Sult2a1, Lypla1, Cops9, Pdia4, Dusp11, Atp5mf, Gadd45a, Prxl2b, As3mt, Tyrobp, Acadvl, Ube2v2, Cebpa, Rab5if,
Eci3, Gcgr, Ebpl, Ptpa, Gls2, Lactb2, Comt, Trir, Aldh3a2, Chchd3, Dars1, Ldhal1, Clu, Ppdpf, Gstt3, Nit1, C4bpb, Tarbp2, Hnrnpm, Sult1e1, Zfp36, Pmvk, Mal2, Adh7, A2m,
Nherf1, Sar1b, Amacr, Prkd3, Psmb4, Fgb, Nudt4, Plbd2, Cp, Atp5f1a, Serpina3c, Pdia5, Fads2, Stap2, Ndfip1, Sccpdh, Hexa, Btf3, Lsr, Ninj1, Gpat4, Tmem183a, Dusp3, Nipsnap3a, Lcn2,
Cept1, Slc19a2, Socs2, Slc38a4, Timm10, Aspg, Pgk1, Rab11a, Sigmar1, Hsd17b10, Oaf, Nr1h3, Mtx2, Cd63, Cox7a2l, Zc3h15-ps3, Bhlhe40, F10, Srsf11, Fth1, Il1a, Pxmp2, Rnase4, Fahd2a, Cxcl1,
Rps8, Nubp1, Cpt2, Serpina11, Tm4sf4, Srsf5, C9, Churc1, Ca3, C1s, Apcs, Rbis, Decr1, Acta2, Clta, G0s2, Osgin1, Eif5, Kmo, Ube2b, Sds, Rps17, Selenof, Man1a1, Arf5,
Pacc1, C1qc, Nae1, Hebp1, Nrbp2, Tnfsf12, Pon1, Txnip, Ctsh, Wfdc2, S100a9, Sult1a1, Os9, Khk, Pcolce, Mgst1, Arhgap8, Ltap1, Slc25a30, Pgm1, Irf2bpl, Atp6v1c1, Nme2, Dram2, Snrnp25,
Fmo5, Msrb1, Mtarc1, Echdc2, Pnrc1, Sdf4, Jun, Tspan12, Itih3, C1qb, Tprg1l, Dpyd, Dcxr, C18h18orf32, Havcr1, Cfi, Enpp1, Slc22a7, Net1, Akap8l, Ndufv2, Krcc1, Tm9sf2, Atf3, Asgr1,
Slc27a2, Acsl1, Ppp1r3c

Down-regulated or lower (322):
Stmn1, Tst, Ldha, Grhpr, Sumo3, Scarb1, Cyp3a23-3a1, Tacr1, RGD1561181, Cyp2c11, Uqcrh, Eif2s1, Hmga2, Slco2b1, Adora3, Fbxo9, Sdhb, Serp1, G6pc1, Urod, Acads, Banf1, Rpl6, Gch1, Ugdh,
Rbp1, Dnajb9, Hrg, Dusp7, Hspb3, Lcat, Rpl10a, Rad23b, Cdc42, Ifrd1, Gbe1, Naxe, Cideb, Mdh2, Mrpl17, Cyp2f4, Ugt2b15, Lamp2, Prdx1, Ccs, Rpl12, Cela1, Psmg1, Pttg1ip, Tmed7,
Minpp1, Fkbp1a, Ctsl, Wdr83os, Fcna, Fads1, Pts, Ndufb11, Bri3, Rarres2, Nqo1, Alad, Atp5mc2, Inhbe, Mrpl10, Snx3, Shmt2, Insig2, Glul, Akr1d1, Kdelr2, Tnfrsf9, Selenoi, Rnf10, Mrpl43,
Igfbp3, St3gal6, Uso1, Pnrc2, Ndufb5, Mif, Mrpl16, Rps19, Nlgn2, Col4a1, Ces1c, Cmbl, Mogs, Acly, Cyp51, Hadh, Rdh10, Vdac2, Dhtkd1, Prph, Cd1d1, Tubb5, Taf13, Psme2, Pnp,
Cyp4f6, Bzw1, Pgrmc1, Psma6, Ivd, Gamt, Fh, Dstn, Aadac, Mgat3, Scp2, Sec11a, Cycs, Tmem256, Ephx1, Bag3, Pabir1, Cavin3, Akt1, Nfe2l2, Rnf5, Mapk6, Spp2, Lage3, Echs1,
Taldo1, Lamtor1, Smad5, Creg1, Clcn1, P4hb, Gsta2, Ang, Rps6, Chst10, Cyp2e1, Acox2, Gys2, Nptxr, Acat1, Wbp2, Rpl10, Mrpl27, Ephx2, Rpl29, Tmem205, Tcp1, RGD1309362, Map2k5, Inmt,
Npc2, Sparc, Sert1, Napa, Serpind1, Pah, CES5, Kcna2, Ibsp, Capn15, Psma2, Serf2, Eif4e2, Psmc1, Bkgd, Vdac3, Tln2, Mmp2, Otc, HSD3B, Pfkfb1, Urah, Retsat, Copz1, Cyp2c22,
Ssr2, Ddc, Akr7a3, Rraga, Snw1, Apoc1, Slc39a4, C1qbp, Rpl32, Crem, Smpd1, Fabp1, Agxt2, Tubb4b, Pon2, Nsdhl, Pxmp4, Slc30a9, Psmd4, Manf, Nr1h4, Crot, Lman1, Psph, Gabarap,
Pkdcc, Hsd17b2, Pgam1, Rps20, Psma5, Slc10a1, Gjb1, Rpl35a, Nnt, Phpt1, Cyp3a18, Pemt, Cbs, Avpr1a, Calm3, Cox5a, Hspa8, Cdh1, Gmppa, Serpina3m, Hacl1, Acadl, Rpl39, Vps29, Psmb10,
Ddx27, Rack1, Olig1, Gspt1, Tfrc, Hprt1, Msmo1, Stmp1, Hnrnpk, Cyp2c6, Psmd2, Yipf5, Tmed10, Haao, Arl6ip5, Mpc1, Sec11c, Tsku, Lrp11, Nedd4, Fabp7, Pecr, Atp5mc1, Slc38a3, LOC100125365,
Arf4, Gclc, Isca2, Gstm1, Rps3a, Mvd, Hsbp1, Osbpl9, Apoa1, Cyb5a, Mrpl41, Mrps16, Cyp7a1, Lyplal1, Acadm, Gc, Tpt1, Plpp3, Slc25a25, Mrfap1, Rps15, Fetub, Cdo1, Dapk1, Dio1,
Rdh16, Tmed9, Ndufa5, Amfr, Uqcrc2, Hmgcs1, Rps11, Akr1a1, Pmpca, Slc37a4, Akr1c14, Enpp2, Cox7b, UGT1A6, Usp18, Acaa2, Dgat2, Tbce, Cxxc5, Faap24, RGD1564906, Hsd3b7, Calm2, Atp5mc3, Rdh11,
Spcs3, Fkbp11, Slpi, Esd, Alb, Ubl4a, Bet1, Perp, Glyatl2, Fmo1, Sephs2, LOC120101643, Nme1, Alas2, Atp5po, Apoe, Pklr, Dnase1l3, Hibadh, Rnaset2, Timm8a1, Csde1
